# Genes With Both An Increase And Decrease Of EZH2 Binding In Their Promoter Regions In Corpus Callosum Of BN Vs WT Mice PMID31015293

Organism: Homo sapiens
Source: Enrichr library HDSigDB Human 2021
Set type: gene signatures collected for Huntington's disease research
Resource: https://www.hdinhd.org/

Genes (42):
ANO2, CARD11, DCDC2C, EFCAB6, HAPLN3, IGHV1-18, IGHV1-2, IGHV1-24, IGHV1-3, IGHV1-38-4, IGHV1-45, IGHV1-46, IGHV1-58, IGHV1-69, IGHV1-69-2, IGHV1-69D, IGHV1-8, IGHV1OR15-1, IGHV1OR15-9, IGHV1OR21-1, IGHV2-26, IL13, MGAT5B, MRGPRX2, MRGPRX3,
MRGPRX4, MROH2A, MYO6, NES, P4HA3, PCNX2, PLK5, SFI1, SLC4A1, SLC7A1, SP140, SP140L, SPOP, TAOK3, TNRC18, ZNF268, ZNF484

Study: PMID:31015293
